ARNT2
Homo sapiens, CM4AI KOLF21J CRISPRi Gene Perturbation Atlas, Harmonizome

Up-regulated genes (191):
ACKR2, ACTL6A, AKAP6, AMBN, ANGPTL5, APIP, ARHGEF25, ARMS2, B3GNT9, BAIAP2, BFSP2, BOLA1, C13orf46, CACNG1, CACTIN, CASP5, CCDC7, CCR1, CD151, CDK5R1, CDKN2A, CELA3B, CHIT1, CLIC3, COL22A1,
COMP, COX7A1, CRYAA, CSRNP2, CST4, CYP4F12, DEFB1, DEFB134, DGAT2, DHH, DIPK1B, DIRAS2, EDDM3A, EIF2S2, EIF3G, EML3, EMP1, EN1, ENPP2, ENTPD3, EPX, ERP27, FABP12, FGF10, FGFBP1,
FNDC8, FRG2C, GCM1, GGN, GINS2, GJB6, GNA15, GNAT3, GNPAT, GNRHR, GORASP2, GRAPL, HDAC6, HMGCS2, HSPB7, IGF2, IGFL2, IGFL3, IQANK1, ITGAM, IZUMO3, KCNJ15, KCNJ6, KCNS2, KIAA1671,
KIAA1755, KPNA2, KRTAP5-11, LAMC3, LAMP3, LCN12, LHX2, LITAFD, LRRC73, LSP1, LY6L, LY6S, LYZL6, MAT2A, MB, MEIOSIN, MGAM2, MKLN1, MLH3, MMP20, MORC1, MOS, MS4A4E, MYMK, MYO1G,
MYSM1, MZT1, NIPSNAP3B, NKAPL, NKX6-3, NLGN2, NR2C2AP, NRSN1, NTRK1, NUDT18, NUTM2A, NXNL1, OAZ3, OLAH, OR10AG1, OR13A1, OR4F17, OR52A5, OR6B1, P2RY6, PASD1, PCDH8, PCDHGA4, PDK1, PFKL,
PNMA6F, PRB2, PRDM13, PRR29, PTGER1, PXT1, RAB20, RAB7B, RACK1, RNF10, RNF130, RNF183, RNF222, RPL3L, SBSN, SCML4, SCRT1, SERPINB12, SERPINC1, SF3B2, SHISA8, SIGLEC9, SIM1, SLBP, SLC26A7,
SLC6A18, SMYD1, SPDYE9, SPMIP8, SRM, STEAP4, STMND1, STRA8, TAS2R10, TCEA3, TEKT2, TEX19, TEX26, TFPI, TGM3, TGM6, TM4SF20, TMC2, TMEM114, TMEM176A, TMEM235, TMPRSS11E, TMPRSS11F, TNFSF15, TOPORS,
TRIM67, TRMT9B, TRPV6, TTC9B, TUBB1, TYRP1, UGT2B7, URAD, USP11, VANGL2, VWA3A, WASHC3, WNT16, ZAR1L, ZBTB10, ZNF644
